Gene set: Zaleplon-100 mg/kg in Water-Rat-Liver-3d
Species: Rattus norvegicus
Database: Enrichr library DrugMatrix
Set type: genes differentially expressed in rat or human cells and tissues after a compound
Resource: https://ntp.niehs.nih.gov/drugmatrix/

Up-regulated or higher (271):
Psme1, Comt, Creg1, Fads1, Tuba1b, Rbis, Uba2, RGD1565157, Alcam, Clec4f, Mif, Upb1, Pon1, Dpp4, Prkab2, Gc, Btg2, Wdr12, Nfe2l2, Cyp51, Enc1, Nlgn2, RGD1564906, Eef2, Cltc,
Cdh17, Pemt, Pacc1, Rps17, Map4k3, Hspa8, Hmgcs1, Stip1, Dpys, Nit1, Sorbs2, Reep6, Sod1, Slc10a1, Rab6a, C2, Acta2, Adora3, LOC120102456, Atf3, Hspb8, Tmem150a, Ctsl, Dohh, Cyp1a1,
Adtrp, Cth, Cyp2c6, Psmb2, Mrps35, Dnpep, Ube2g2, Arl8b, HSD3B, Tcp1, Hsd3b7, Psma4, Mvk, Cyp3a23-3a1, Myh9, Chac1, Lamtor2, Acss2, Ddx24, Acaa1b, Ftcd, Nqo1, Slc38a2, Sult1e1, Rnasek,
Retsat, Hspe1, Cops4, Vtn, Cs, Bckdhb, Ubl3, Timm8a1, Cd74, Cpt2, Tst, Tubb4b, Kctd6, Slc25a25, Decr1, Ugp2, Gstm1, Gsta3, Cyp4f6, Acadvl, Klkb1, Gspt1, Hmgcr, G6pc1, Acadl, Pcbp1,
Mst1, Mvd, C1qa, Rps6, Rps11, Abcb6, Usp18, Slc40a1, Mfsd2a, Tsen34, Ctsf, Acly, Pdia5, Naxd, Nme1, LOC100125365, Ifngr1, Apoa5, Anpep, Cyb5a, Cops6, Ninj1, Havcr1, Diaph1, Tbca,
Thap3, Copb2, Glod5, Acox1, Smad5, Ahcy, Acp2, Adamts1, Sar1b, Adh1c, Mxd4, Tmem256, Wbp2, Prodh2, Fndc3a, Gars1, Per1, Slc34a2, Mogs, Fmo5, Ankrd13c, Gjb1, Ehhadh, Plbd2, Mgat1,
Gck, Btf3, Plpp3, Rpsa, Aox1, Shmt2, Cdv3l1, Macrod1, Notch2, Crot, Glyatl2, Ubald1, RGD1309362, Ebp, Gstt3, C1qc, Avpr1a, Nudt4, Spp2, Tsku, Rnase4, Pgcka1, Cyp2c22, Emc10, Atp1b1,
Hnrnpm, Cyp7a1, Ephx1, Psme2, Slc38a3, Acaa2, Tmem205, Rbbp7, Ppp2cb, Gsta2, Txn1, CES5, Yars1, Acox2, Slc6a13, Fasn, Psmd4, Irf7, Ugt2b15, Mgmt, Nomo1, Pitpnb, Prlr, Cmbl, Oas1k,
Emc3, Pfdn5, Sc5d, Ttn, Cavin3, Psmd2, Clk4, Ppp1r3c, Akr7a3, Pecr, Ephx2, Osbpl9, Idi1, Stbd1, Serpina10, Glul, Ap2m1, Cxcl10, Acsl4, Herpud1, Cnn3, Marchf6, Erlin1, Abcc2, Cdipt,
Tob2, Msmo1, Chmp5, Ndufa5, Ace, Slc3a2, Sult2a1, Ddx27, Gda, Dync1li2, Cfap20, Psmb7, Acsm2, Cnot10, Acads, Wbp1l, Apcs, Ntmt1, Gadd45a, Rnaset2, Ubqln1, Atp5f1d, Pdlim1, Plpp2, Cxcl11,
Srd5a1, Klf6, Eif5, Prelid1, Nr1h4, Rdh7, Depp1, Cstb, Akr1c14, Mrps12, Aldh3a2, Lgals8, Rpl10, Fads2, Hrg, Mrpl16, Fetub, UGT1A6, Tmem14c, Shfl

Down-regulated or lower (329):
Zfp36l1, Ivns1abp, Serp1, Adhfe1, Mrpl17, Bsg, Metap1, Spcs3, Kdm5b, Rps8, Pts, Ccl6, Itih4, Popdc2, Rnls, Echs1, Fbxo9, Ca3, Csrp1, Cox7a2l, Hsd17b12, Pgam1, Arg1, Cpb2, Aldh6a1,
Snx24, Tmed9, Prdx1, Rps20, Dhrs1, Hrk, Fkbp11, C18h18orf32, Mtarc2, Acat1, Grpel1, Rpl10a, Lrp1, Hspb3, Mrpl18, Creld2, Fmo1, Psmd6, Gk, Rab29, Bet1, Rbm8a, Banf1, Rpl35a, RGD1561181,
Snrnp27, Pnp, Bkgd, Ang, Ubl4a, C5l1, Copa, Cisd1, Rps15, Atp5mf, Polr2i, Tmem97, Cdc42, Enpp2, Fgb, Bach1, Tmed2, Itm2c, Rps19, Atp5mc2, Hsd17b6, Urah, Dmac1, Tmt1a, Rcl1,
Nlrp6, Pck1, Pfdn1, Gdi2, Nnt, Crem, Acad8, Selenop, SULT1C1, Crym, Cpq, Gnpnat1, Haao, Perp, Eif2s1, Dmgdh, C4bpb, Babam2, Tmem176a, Tsc22d1, Abcb11, Tpt1, Man2a1, Ptcd3, Rarres2,
Sfr1, Rtl8a, Hadh, Pdk2, C9, Rdh16, Dnajc3, Msrb1, Fmo3, Tram1, Itih3, Ugdh, Snrpel1, Eef1b2, Sds, Amfr, Erp29, Ostf1, Tmem126a, Ibsp, Ca5a, Sec11c, Rbp1, Ldha, Cd302,
Ndufb8, Slc22a18, Ndufb11, Etfb, Kmt2b, Apoa1, Sdf4, Cops9, Rmnd5a, Rpl23, Cycs, Nme3, Dnase1l3, Ndufs2, Trap1, Fh, Ppa1, Mrps23, Stmn1, Nit2, RT1-Da, Hsbp1, Slc16a1, Plg, Rack1,
Rida, Pbld1, Tars1, Peli1, Sert1, Sdhb, Yipf1, Manf, Ran, Acadm, Gnmt, Nipsnap1, Fabp7, Gbe1, Mtarc1, Atp5po, Asgr1, Nrep, Mrpl15, Acp3, Swi5, LOC685548, Pdia3, Ndufb5, Atp5f1c,
Nedd8, Slc38a4, Nrbp2, Vps29, Dstn, Cyp2a2, Pah, Acsl1, Sparc, Rpl6, Sec11a, Serpina3m, Atp5pb, Sdhd, Unc5a, Map2k5, Fbxw5, Uqcrh, Mtch2, Micos10, Prph, Baat, Ptpn21, Adi1, Eif2s2,
Ypel3, Psma6, Egln1, Fth1, Cox7b, LOC120101643, C1h11orf58, Uqcrc2, RGD1565889, Hacl1, Cdo1, Maob, Tmbim6, Prdx2, Hsd17b2, Dio1, Churc1, Rab3ip, Tmed7, Sec22b, Pnrc2, Ndufv2, Mrps24, Zfp277, Mrpl9,
Npm1, Mpc1, Selenoi, Psma2, Pklr, Ciao2a, Serpina3n, Ctsc, Ces1c, Serf2, R3hdm2, Ly86, Abcc6, Atp5f1a, Pttg1ip, Pfkfb1, Hp, Rpl39, Icam1, Abca8a, Apoa2, Slc37a4, Fahd1, Atp5mc3, Hao2,
Cyp1a2, Tmed10, Psmb10, Rps3a, Pon2, Calm2, Alb, Ddc, Isca2, Uso1, Mag, Selenow, Gabarap, Slc22a7, Mgst1, Bri3, Pth2r, Cpt1a, Hprt1, Srsf5, St3gal6, Cdip1, Pyroxd2, Ldhd, Rpl32,
Asgr2, Cyp2c11, Rab38, Mrpl43, Serpina3c, Fabp1, Thada, Rps10, Gucy1b2, Orm1, Araf, Inmt, Dhrs3, Ube2b, C3, Ssr2, Sdf2l1, Col18a1, Cfi, Thtpa, Lamtor4, Serping1, Stac3, Slc19a2, Atp5mc1,
Proc, Gpsm2, Psmg1, Gamt, Cyp2e1, Mbl1, Sumo3, Ppif, Tacr1, Abhd8, G0s2, Emc2, Otc, C4bpa, P4hb, Mgat3, Agxt2, Mcee, Apoe, Cela1, Btbd1, Ndufb10, Sult1a1, Smim14, Azgp1,
Slco1a1, Snrnp25, Slco2b1, Sephs2
